# Genes Up-Regulated In WT Vs R6/1 Both Treated With AAV2/1-control GSE139847

Organism: Homo sapiens
Source: Enrichr library HDSigDB Human 2021
Set type: gene signatures collected for Huntington's disease research
Resource: https://www.hdinhd.org/

Genes (447):
BNIP3, KCNH3, SLC24A2, DUSP14, ADORA2A, DGKH, ADORA1, SLA, TTC19, TBC1D8, FAM81A, FAT3, OSBPL8, PLXDC1, PRMT8, CCN2, MCTP1, RTN4, PLCB1, NCKAP1, NECAB1, SEPTIN5, DUSP1, MAST3, IGSF9B,
KIF5C, THEM6, COQ10B, CLSPN, STRN, SYNPR, CRACDL, RGS9, DOCK3, USP2, FOS, FOXP1, COL6A4P2, SGTB, DNAJC21, ENC1, KCNAB1, B3GALT2, ARPP19, KIAA1549L, GADD45A, EGR2, PPP3CA, TMEM121B, ARMC1,
TRIB1, BBLN, NR4A3, ETV1, TMEM132B, RAB40AL, RASL11B, TRAIP, HOMER1, RGS2, RGS4, SPATA2L, FOSL2, PEX5L, ASPHD2, LUZP2, NPTXR, MAL2, ATP2A2, ZNF365, SYT12, CAMKV, GAS7, SNN, ACTN2,
PDP1, KIAA1217, LPCAT4, CACNG3, MYO3B, CDH9, FDFT1, ABI3BP, VIPR1, BTG2, KCNQ5, WNT9A, GSG1L, OPCML, RTN4R, PPP4R4, CAP2, RASD2, TRBC2, R3HDM1, KCTD17, HMGCS1, ACTR3B, NR1D2, NPNT,
QTMAN, KCNH4, KCNK2, PPP3R1, DGKZ, ATP11B, KCNIP2, SLMAP, LYNX1-SLURP2, GRIN2A, CAMK2N1, CHGB, HRH3, INHBA, CACNB4, PRADC1, TRBC1, ERC2, CD4, ST8SIA3, BTBD10, LMO4, DGKB, PDE10A, TNNC1,
PTER, SIPA1L1, SYNPO, CAP1, HIVEP2, RGS11, DBP, TRANK1, NETO1, AREL1, PTK2B, CAMK4, IGFN1, PTPRT, TAFA1, CACNB1, PRSS23, RGS7BP, DPF1, FUT9, PCSK2, ADCY2, CPLX2, ARHGAP15, NECAB3,
GPM6B, DIO2, MEF2C, TEF, CACNB3, PAMR1, TYRO3, KCTD1, DUSP6, TSPYL5, OSBPL1A, GPCPD1, SYNDIG1L, TMOD1, NETO2, SEMA7A, ATP2B1, KRT222, CA11, PRICKLE1, HMGCR, KLF16, DRD2, VPS29, APOLD1,
RIN1, CCN1, STAC2, STARD8, DNAAF11, RHOBTB2, CHRM4, GRIA3, OLFM1, KALRN, KLF10, PRSS35, MTPN, CACNA2D3, DIRAS2, AP1S1, RRAGD, HSD11B1, KCNJ4, IER5, RSPO2, SGK1, CAMK2B, SYT1, KCNH7,
GPD1, SLC1A2, STK32C, FAM163B, KCNIP3, EGR1, ZFYVE28, EFHD2, PCP4, PLD3, ADCY5, GPRIN3, TSPAN7, HPCA, MALAT1, ADAM23, NPTN, LRRC10B, CHN1, TRIM23, CDK5R2, FAM43A, RBFOX1, PITPNM3, CHRM3,
HBA2, SORT1, PPP1CA, SLC39A10, EPHX4, ANO3, ROBO3, ST3GAL5, ARC, PTPN7, ATF6, CNR1, VIP, RASSF3, GABRA4, PTPRVP, GABRD, KCNQ3, PER3, ITPKA, GNB5, SLC8A2, DCLK1, MMD, BHLHE40,
ASB11, JUNB, DDIT4L, MAPK1, NTM, BAIAP2, CABP1, GLCE, CPNE9, DKKL1, BAALC, GALNTL6, TBC1D30, FMR1, TIAM2, ASAP1, LAMP5, NREP, SIK1, ATP1A1, RASGEF1B, HLF, IGFBP4, COCH, CPLX3,
DOC2A, NR4A2, SKIL, OPRK1, DLGAP1, RPH3A, LZTS3, OTULINL, PKNOX2, DPY19L1, LYNX1, HECW2, NPY, ZBTB18, RASGEF1A, RASL10A, ERBB4, GLT8D2, FAM131B, ERF, CD34, CAMK1G, PER1, KCNB1, PHACTR1,
TLK1, CYP26B1, BSN, HTR1B, SYT16, ARHGEF9, CAMKK1, CAMK1D, EGR3, JOSD1, LRRC8B, CADM2, GPR83, KCNV1, HKDC1, SCUBE1, CNKSR2, ALAS2, NCALD, ID2, ABI2, TOMM70, RAB40B, GASK1B, PDE1B,
CALM2, PSD, GCNT2, PRKCB, HRK, ADCY1, SEC14L1, MYL4, ARAP2, PHYHIP, LRRK2, CIART, PPP2R2C, TRB, KLF9, PPP1R1A, ANKRD33B, WASF1, ARPP21, NGEF, OPRD1, CDKL5, RGS14, HTR2A, ZMAT2,
CALM1, INF2, ATL2, NR1D1, PMEPA1, FBXW7, RBFOX3, PRRT2, SNAP25, NR4A1, GARNL3, CAMKK2, KCTD6, ETV5, GPR158, GPR26, ROBO2, KLF2, BTBD8, SORBS2, RASGRP2, CTXN1, ITPR1, TESC, ATP2B2,
SEPTIN7, ACVRL1, MGLL, PLK5, RXFP1, MAT2B, RAB40A, NET1, PLK2, NXPH3, HBA1, PRKCE, SYT2, SEPTIN11, GCNT4, NPAS4, KCNH1, GUCY2GP, ARHGAP32, INKA2, DDN, FST, CCSAP, CHRM1, RYR1,
PLXND1, JCAD, MYT1L, FHL2, HIPK4, OBSCN, ELMOD1, ST6GAL2, PHF24, RAPGEFL1, CAMK2A, PTN, EPOP, PDYN, MAPK6, ARHGAP10, ACVR1C, RGS7, IVNS1ABP, PAK5, ITGA9, ARHGEF2, SCN4B, CDK17, TTC9B,
RASGRP1, SYTL2, COL6A4P1, SPRY2, DRD1, CALM3, PENK, NRGN, CA10, VMP1, ANKS1B, PPP1R9A, PPP2R2A, EXTL1, ARL4D, SMOC2, SERPINI1, SSTR2, AKAP5, FBXL16, LINGO1, SCG3

Study: GSE139847
